Organism: Homo sapiens
Source: Harmonizome dataset LINCS L1000 CMAP Signatures of Differentially Expressed Genes for Small Molecules
Set type: small molecule perturbation
Association: gene-small molecule associations by differential expression of gene following small molecule perturbation
Measurement: gene expression by L1000 assay

Increased expression (104):
1060P11.3, AARS1, ABHD4, ACLY, AGR2, AKR7A2, ALDOC, AMDHD2, ASMTL, ASNS, BIRC3, BLVRB, BNIP3L, BZW2, CCDC92, CCNG2, CDK19, CDKN1B, CHST15, CLGN, CLIC4, CPD, CREG1, CTSA, CTSD,
CTSL, CYP1B1, DDIT4, DPP4, ELOVL5, ENO2, F13A1, FUCA1, G6PD, GM2A, GPATCH8, GPX3, GPX4, H1-0, H1-2, H2AC25, H2AC6, H2BC12, H2BC12L, H2BC21, H2BC5, H2BC6, H2BC7, H2BC9, HMG20B,
HMGCR, HMGCS1, HMOX1, IDH1, IL6ST, INSIG1, ISCU, LAMP1, LCN2, LDLR, MAP2K5, ME1, MEF2C, MERTK, MS4A4A, MSMO1, NDFIP1, NEAT1, NEU1, NPC2, NPY, NUPR1, OLR1, PAIP1, PECAM1,
PGD, PHGDH, PIR, PLA1A, PLD3, PRAF2, PSAP, RNASE1, RNF11, SC5D, SCD, SCNN1A, SDCBP, SERPINB9, SLC7A11, SQSTM1, SRD5A1, STAT3, STXBP1, TAC1, TKT, TPP1, TSC22D1, TSC22D3, TXNRD1,
UCHL1, VAT1, VSIG4, WASHC4

Decreased expression (92):
- AGPAT5 (1-acylglycerol-3-phosphate O-acyltransferase 5)
- AHSG (alpha 2-HS glycoprotein)
- ALB (albumin)
- APOA2 (apolipoprotein A2)
- BOP1 (BOP1 ribosomal biogenesis factor)
- CA2 (carbonic anhydrase 2)
- CADM1 (cell adhesion molecule 1)
- CALR (calreticulin)
- CCL2 (C-C motif chemokine ligand 2)
- CCND2 (cyclin D2)
- CDC25A (cell division cycle 25A)
- CDC42 (cell division cycle 42)
- CDC45 (cell division cycle 45)
- CDC6 (cell division cycle 6)
- CDH2 (cadherin 2)
- COL4A1 (collagen type IV alpha 1 chain)
- COL6A1 (collagen type VI alpha 1 chain)
- CSE1L (chromosome segregation 1 like)
- CTPS1 (CTP synthase 1)
- CXCL14 (C-X-C motif chemokine ligand 14)
- DDX21 (DExD-box helicase 21)
- DHFR (dihydrofolate reductase)
- DKK3 (dickkopf Wnt signaling pathway inhibitor 3)
- DMD (dystrophin)
- DSCC1 (DNA replication and sister chromatid cohesion 1)
- DTL (denticleless E3 ubiquitin protein ligase adapter)
- EFHD1 (EF-hand domain family member D1)
- EIF4A1 (eukaryotic translation initiation factor 4A1)
- ENC1 (ectodermal-neural cortex 1)
- FANCI (FA complementation group I)
- FAS (Fas cell surface death receptor)
- FEN1 (flap structure-specific endonuclease 1)
- GINS1 (GINS complex subunit 1)
- GINS2 (GINS complex subunit 2)
- GLIPR1 (GLI pathogenesis related 1)
- H2AX (H2A.X variant histone)
- HELLS (helicase, lymphoid specific)
- HPRT1 (hypoxanthine phosphoribosyltransferase 1)
- HSPA14 (heat shock protein family A (Hsp70) member 14)
- HSPD1 (heat shock protein family D (Hsp60) member 1)
- ID1 (inhibitor of DNA binding 1)
- IFRD2 (interferon related developmental regulator 2)
- IGFBP5 (insulin like growth factor binding protein 5)
- IGFBP7 (insulin like growth factor binding protein 7)
- ITPKB (inositol-trisphosphate 3-kinase B)
- LOC100505650
- LPXN (leupaxin)
- LTF (lactotransferrin)
- MCM10 (minichromosome maintenance 10 replication initiation factor)
- MCM2 (minichromosome maintenance complex component 2)
- MCM3 (minichromosome maintenance complex component 3)
- MCM4 (minichromosome maintenance complex component 4)
- MCM5 (minichromosome maintenance complex component 5)
- ME2 (malic enzyme 2)
- MPO (myeloperoxidase)
- MSH2 (mutS homolog 2)
- MT1M (metallothionein 1M)
- MYRF (myelin regulatory factor)
- NDRG2 (NDRG family member 2)
- NOLC1 (nucleolar and coiled-body phosphoprotein 1)
- NOP56 (NOP56 ribonucleoprotein)
- PBK (PDZ binding kinase)
- PCLAF (PCNA clamp associated factor)
- PCNA (proliferating cell nuclear antigen)
- PDGFRA (platelet derived growth factor receptor alpha)
- PDSS1 (decaprenyl diphosphate synthase subunit 1)
- PLAUR (plasminogen activator, urokinase receptor)
- PLEKHJ1 (pleckstrin homology domain containing J1)
- PNP (purine nucleoside phosphorylase)
- POLE2 (DNA polymerase epsilon 2, accessory subunit)
- POSTN (periostin)
- PPIF (peptidylprolyl isomerase F)
- RFC2 (replication factor C subunit 2)
- RFC3 (replication factor C subunit 3)
- RRM1 (ribonucleotide reductase catalytic subunit M1)
- RRM2 (ribonucleotide reductase regulatory subunit M2)
- RRP12 (ribosomal RNA processing 12 homolog)
- SERPINA1 (serpin family A member 1)
- SLC29A1 (solute carrier family 29 member 1 (Augustine blood group))
- SLCO4A1 (solute carrier organic anion transporter family member 4A1)
- SPARC (secreted protein acidic and cysteine rich)
- SPRY2 (sprouty RTK signaling antagonist 2)
- SRSF6 (serine and arginine rich splicing factor 6)
- TCP1 (t-complex 1)
- TFRC (transferrin receptor)
- THBS1 (thrombospondin 1)
- THBS2 (thrombospondin 2)
- TNC (tenascin C)
- TYMS (thymidylate synthetase)
- UNG (uracil DNA glycosylase)
- VCAN (versican)
- ZWINT (ZW10 interacting kinetochore protein)

Gene set: BRD-K36740062_GSK-1070916_HCC515_24_h_10_um
